Genes Down-Regulated In Expression In Retina Of 9 Wk R7E Spinocerebellar Ataxia 7 Mice GSE3634
Mus musculus, Enrichr library HDSigDB Mouse 2021

Study: GSE3634
Set type: gene signatures collected for Huntington's disease research
Resource: https://www.hdinhd.org/

Genes (264):
Nefl, Ppp2r2b, Vstm2b, Ank3, Senp3, Pgam1, Edem2, Cyth3, Eno1b, Kcnb1, Pcdh15, Lcmt2, Kcna5, Tmsb10, Rgs8, Dynll1, Opn1sw, Rbfox1, Ubap2, Clba1, Sox18, Rnmt, Kcmf1, Cend1, Selenop,
Slc25a29, Erlec1, Kctd1, B4galt1, Abhd8, Pde6h, Macf1, Aldoa, Mtdh, Eif3b, Pias3, Stx3, Mmp9, Scrn3, Pdk1, Ebf3, Slc6a17, Hsp90aa1, Stxbp1, Ttc8, Ptprz1, Snx12, Drc3, Csrp2, Gdpd1,
Ndrg3, Cntnap2, Kif1b, Zbtb44, Gpr85, Pdk3, Rho, Mtrex, Bcl2l11, Pxn, Cacna2d3, Cipc, Pcbp4, Pgk1, Flcn, Rap1a, Map4k3, Ndrg2, Krr1, Ubxn11, Tbl2, Hnrnpu, Rfxank, Unc119, Ptges2,
Plxnc1, Abcg4, Sdc3, Bnip3l, Pigc, Sncg, Tial1, Hmgn1, Emb, Abca4, Gp1bb, Fbxo9, Plpp1, Pdc, Cacna1f, Guca1a, Ube2a, Atp11b, Nt5e, Rpl22, Bbs2, Slc25a5, Ddx5, Tesk2, Dhps,
Rpp30, Ebpl, Ints4, Cbll1, Tcp11, Hk1, Dhx16, Tnfsf12, Gabpb1, Elovl4, Prdm5, Dclk1, Prkcb, Grb10, Aggf1, Col7a1, Pfdn2, Plekha7, Katna1, Samd8, Tob2, Nap1l5, Amph, Stard10, Ybx1,
Clip1, Efnb3, Pigs, Atp6v0e2, Add1, Mapre3, Ext1, Adgra2, Kcnip1, Emg1, Calb2, St8sia2, Egfl7, Uap1, Heatr6, Zcchc3, Pdcl3, Pes1, Mepce, Lyar, Hip1, Usp48, Necab2, Cplx4, Cnot6,
Fhod3, Pip4k2c, Strbp, Mok, Frmd4b, Hspb8, Nop53, Ero1a, Tpp2, Ywhah, Ass1, Fhdc1, Rcan2, Arr3, Slmap, Xpo1, Cdk5r1, Kmt5c, Ell, H2az2, Ptprr, Cdk8, Amd1, Timm44, Pacsin2,
Comtd1, Btg2, Nudt5, Khdrbs3, Mapk12, Scamp5, Rgs4, Anp32a, Ddx1, Slc25a33, Chd1l, Smc4, Kank3, Ccndbp1, Azi2, Tmem230, Nrip3, Bace1, Ddb2, Fance, Gabrd, Mab21l2, Bbs9, Dusp7, Cox6b2,
U2surp, Stac2, Epb41l2, Hmgcs1, Amacr, Fam169a, Fam161a, Trex1, Pfkl, Crb1, Dhcr24, Stmn2, Prelid3a, Daglb, Prkcd, Trib3, Laptm4b, Trmt10a, Sh3glb1, Pex11a, Mpp4, Nsun4, Kcne2, Dnmt3a, Slc35e4,
Ddx6, Mak, Aktip, Rhot1, Rgs2, Gria2, Rabl3, Tex261, Rasgrf1, Cul3, Apba2, Sgcb, Lgalsl2, Igf2, Lmo1, Hltf, Dtx1, Ivd, Igfbp5, Pfkp, Mier2, Tmem191, Hpcal1, Nmt1, Septin11,
Eif4e, Msl2, Vldlr, Mphosph9, Gabrr2, Get4, Apex2, Pmm1, Ppm1b, Mat2a, Pcmt1, Gnb5, Vstm2a, Prmt7
